RIOK3
Homo sapiens, Harmonizome dataset CM4AI KOLF21J CRISPRi Gene Perturbation Atlas

RIO kinase 3. This gene was identified by the similarity of its product to the Aspergillus nidulans SUDD protein, an extragenic suppressor of the heat-sensitive bimD6 mutation that fails to attach properly to the spindle microtubules at a restrictive temperature. The specific function of this gene has not yet been determined. [provided by RefSeq, Jul 2008] (NCBI Entrez Gene Database, 8780)

Set type: gene perturbation
Association: gene-gene perturbation associations by differential expression of gene A following perturbation of gene B
Measurement: gene expression by RNA-seq

Increased expression (241):
EGR2, CD80, MAPKAPK5, GABRD, PLCXD3, ITGA10, TRPC7, EMP1, HK3, GYPB, ZBED6, STOML1, PDE1B, SMIM5, UCP1, ZNF831, ABCB11, FOXP3, ADRB2, RHOJ, C1orf105, TCAF2, KCNRG, SLC9C2, TUBB1,
PRICKLE4, NANOS3, TEX13B, MAGEA4, NOXO1, SSTR1, SIRPB1, TMEM191B, KCNJ8, FOLR2, CA9, PTGER3, CPB2, NMUR2, GABARAP, PODN, RBP4, ANKRD30A, NRGN, ASCL3, PRR22, GSTT2, KLLN, SLC28A3, MAGED4,
MPO, GMNC, S100A3, MUC22, ZFYVE27, SLC39A12, KIF12, SPMAP1, OR10H1, ZAR1, VN1R2, FMO2, UGT1A10, SLC25A6, TMEM40, WNT16, RASD1, GBP3, PTH1R, ERVW-1, CSNK2A2IP, H3-7, CLEC20A, CFAP299, SEPTIN12,
TENT5D, KASH5, PMIS2, TMEM275, LY6H, MOV10L1, IZUMO4, HHEX, SYCP1, GJA3, FOLR1, HTR6, SLC6A2, ZNF503, CHRND, OR5H6, PCDHA2, KLHL33, OPN5, PGA5, SASH3, CCR8, SH3TC1, TLR1, DAO,
RPS12, REG4, SERPINA10, TGM3, TNR, SEC14L3, TEKT5, VAX2, APOD, THBD, MBOAT4, KRT17, RAB40AL, PLA2G4E, BCL2A1, ZC3H11D, VSTM1, TSPAN32, IFITM5, DRD2, POF1B, KLHL41, GOLGA6A, SLC6A17, SH2D4B,
LCT, C18orf63, HAMP, KCNK4, TMEM132E, LRRC43, ITGBL1, FIBIN, MESP1, ECM1, TF, LRRC74A, CLEC1B, SLC25A34, PIK3R6, FAIM2, POU4F1, DUOXA1, TMEM45B, LRRC38, C22orf31, TGM1, GOLGA8M, SLC36A3, CYP2C19,
ZNF534, DLX2, AGAP2, MAPK11, ITLN1, LPAR5, ERMN, EPO, ZNF519, ZMYND15, VTCN1, NT5C1B, SOSTDC1, PEA15, TSC1, NGDN, ARSB, CASR, PKHD1L1, EIF3G, FAABTP, SLC44A5, CDH4, MKRN2, RPS14,
RNF180, RLIM, CDC42SE2, ARL4D, TIGD6, RPS2, RRH, EEF1A1, RBBP8NL, MYO7A, PIP5K1A, RPL10, GTPBP4, MAK16, TPH1, GNG2, LMNTD1, AKAP14, SAMD11, ZNF544, AP1G2, USP46, SEC31B, SHISA5, ZSCAN30,
LTA4H, KBTBD3, STAT3, SSU72, NFKBIZ, ANGEL2, PTMA, ELF4, TUBB, PUSL1, PCDH15, KBTBD7, OAZ1, DENND2C, UST, PTK7, THAP10, HDAC2, ZBTB46, NBPF11, STARD4, HMGXB3, RPS4X, SERP1, LCK,
CACYBP, BTF3, ARHGEF16, RYR3, GNB4, RAB3GAP1, TROAP, ACIN1, BDH1, SPG11, MGAT2, DSC3, TRABD2B, BUB3, CDH1, CXCL17

Decreased expression (114):
- ZNF774 (zinc finger protein 774)
- ASB18 (ankyrin repeat and SOCS box containing 18)
- LYPD3 (LY6/PLAUR domain containing 3)
- EFNB1 (ephrin B1)
- FLT3LG (fms related receptor tyrosine kinase 3 ligand)
- OR1F1 (olfactory receptor family 1 subfamily F member 1)
- GDA (guanine deaminase)
- OGG1 (8-oxoguanine DNA glycosylase)
- SMYD4 (SET and MYND domain containing 4)
- CCDC77 (coiled-coil domain containing 77)
- JAZF1 (JAZF zinc finger 1)
- TAF1C (TATA-box binding protein associated factor, RNA polymerase I subunit C)
- CARD14 (caspase recruitment domain family member 14)
- TGFA (transforming growth factor alpha)
- HAS3 (hyaluronan synthase 3)
- BMP8B (bone morphogenetic protein 8b)
- CARD6 (caspase recruitment domain family member 6)
- KCNK9 (potassium two pore domain channel subfamily K member 9)
- CENPC (centromere protein C)
- AXDND1 (axonemal dynein light chain domain containing 1)
- PLA2G4B (phospholipase A2 group IVB)
- NXPE1 (neurexophilin and PC-esterase domain family member 1)
- MGARP (mitochondria localized glutamic acid rich protein)
- PARP3 (poly(ADP-ribose) polymerase family member 3)
- CFAP74 (cilia and flagella associated protein 74)
- MRC1 (mannose receptor C-type 1)
- WEE2 (WEE2 oocyte meiosis inhibiting kinase)
- NWD2 (NACHT and WD repeat domain containing 2)
- CIMAP1D (CIMAP1 family member D)
- FXYD3 (FXYD domain containing ion transport regulator 3)
- ALDH8A1 (aldehyde dehydrogenase 8 family member A1)
- WDR26 (WD repeat domain 26)
- ARHGAP20 (Rho GTPase activating protein 20)
- ERICH4 (glutamate rich 4)
- HTR3E (5-hydroxytryptamine receptor 3E)
- PLEK2 (pleckstrin 2)
- BCL2L15 (BCL2 like 15)
- OR52P1 (olfactory receptor family 52 subfamily P member 1 (gene/pseudogene))
- RASA4 (RAS p21 protein activator 4)
- KLHDC1 (kelch domain containing 1)
- MEIS2 (Meis homeobox 2)
- LMX1B (LIM homeobox transcription factor 1 beta)
- SAP30 (Sin3A associated protein 30)
- FCER1G (Fc epsilon receptor Ig)
- ATP10B (ATPase phospholipid transporting 10B (putative))
- TRHR (thyrotropin releasing hormone receptor)
- OXGR1 (oxoglutarate receptor 1)
- PROZ (protein Z, vitamin K dependent plasma glycoprotein)
- AKNAD1 (AKNA domain containing 1)
- SPI1 (Spi-1 proto-oncogene)
- FAM209A (family with sequence similarity 209 member A)
- IL18 (interleukin 18)
- CER1 (cerberus 1, DAN family BMP antagonist)
- UNKL (unk like zinc finger)
- PLAC1 (placenta associated 1)
- PLP2 (proteolipid protein 2)
- PCDHB4 (protocadherin beta 4)
- PAM16 (presequence translocase associated motor 16)
- ZSWIM4 (zinc finger SWIM-type containing 4)
- STX19 (syntaxin 19)
- PLEKHO1 (pleckstrin homology domain containing O1)
- ZBTB38 (zinc finger and BTB domain containing 38)
- BRIP1 (BRCA1 interacting DNA helicase 1)
- AKAP5 (A-kinase anchoring protein 5)
- PCDH18 (protocadherin 18)
- EBF1 (EBF transcription factor 1)
- AOAH (acyloxyacyl hydrolase)
- NPIPB13 (nuclear pore complex interacting protein family, member B13)
- PCDHGA6 (protocadherin gamma subfamily A, 6)
- NES (nestin)
- R3HDM2 (R3H domain containing 2)
- LRP3 (LDL receptor related protein 3)
- NPR1 (natriuretic peptide receptor 1)
- PRDM2 (PR/SET domain 2)
- ABCA5 (ATP binding cassette subfamily A member 5)
- MBP (myelin basic protein)
- ZNF497 (zinc finger protein 497)
- FSTL5 (follistatin like 5)
- KRT10 (keratin 10)
- PCNX4 (pecanex 4)
- LOC124902694 (uncharacterized LOC124902694)
- EBAG9 (estrogen receptor binding site associated antigen 9)
- PLCB3 (phospholipase C beta 3)
- CEP250 (centrosomal protein 250)
- STXBP4 (syntaxin binding protein 4)
- ALDH16A1 (aldehyde dehydrogenase 16 family member A1)
- ITPRID1 (ITPR interacting domain containing 1)
- CCDC60 (coiled-coil domain containing 60)
- EPS8L1 (EPS8 signaling adaptor L1)
- PARD3B (par-3 family cell polarity regulator beta)
- RCBTB2 (RCC1 and BTB domain containing protein 2)
- SPDL1 (spindle apparatus coiled-coil protein 1)
- RYR2 (ryanodine receptor 2)
- ZNF442 (zinc finger protein 442)
- HSPH1 (heat shock protein family H (Hsp110) member 1)
- LRRFIP1 (LRR binding FLII interacting protein 1)
- PDLIM5 (PDZ and LIM domain 5)
- BTBD17 (BTB domain containing 17)
- RIPOR3 (RIPOR family member 3)
- BBS2 (Bardet-Biedl syndrome 2)
- ALDH1A2 (aldehyde dehydrogenase 1 family member A2)
- TAF1D (TATA-box binding protein associated factor, RNA polymerase I subunit D)
- ID2 (inhibitor of DNA binding 2)
- ZNF121 (zinc finger protein 121)
- ERICH5 (glutamate rich 5)
- GALNT13 (polypeptide N-acetylgalactosaminyltransferase 13)
- DNAJC19 (DnaJ heat shock protein family (Hsp40) member C19)
- RIOK3 (RIO kinase 3)
- NCAPG2 (non-SMC condensin II complex subunit G2)
- LRRC20 (leucine rich repeat containing 20)
- ZBTB34 (zinc finger and BTB domain containing 34)
- FAHD2B (fumarylacetoacetate hydrolase domain containing 2B)
- TTF2 (transcription termination factor 2)
- RAPGEF5 (Rap guanine nucleotide exchange factor 5)
